# A 922500

Organism: Homo sapiens
Source: Enrichr library Proteomics Drug Atlas 2023
Set type: proteins whose abundance changes after treatment with a compound
Resource: https://www.nature.com/articles/s41587-022-01539-0

Up-regulated or higher (144):
- ABHD15 (abhydrolase domain containing 15)
- ACAP3 (ArfGAP with coiled-coil, ankyrin repeat and PH domains 3)
- ADAP2 (ArfGAP with dual PH domains 2)
- ADK (adenosine kinase)
- ANTKMT (adenine nucleotide translocase lysine methyltransferase)
- ARAP2 (ArfGAP with RhoGAP domain, ankyrin repeat and PH domain 2)
- ARHGAP22 (Rho GTPase activating protein 22)
- ATRN (attractin)
- BACE2 (beta-secretase 2)
- BTBD7 (BTB domain containing 7)
- CBLC (Cbl proto-oncogene C)
- CCDC85B (coiled-coil domain containing 85B)
- CCHCR1 (coiled-coil alpha-helical rod protein 1)
- CCND3 (cyclin D3)
- CD320 (CD320 molecule)
- CDC14A (cell division cycle 14A)
- CENPT (centromere protein T)
- CHPF (chondroitin polymerizing factor)
- CHST3 (carbohydrate sulfotransferase 3)
- CIAO2B (cytosolic iron-sulfur assembly component 2B)
- CIC (capicua transcriptional repressor)
- CKS2 (CDC28 protein kinase regulatory subunit 2)
- COL1A1 (collagen type I alpha 1 chain)
- COL6A3 (collagen type VI alpha 3 chain)
- COQ10B (coenzyme Q10B)
- CPE (carboxypeptidase E)
- CROCC2 (ciliary rootlet coiled-coil, rootletin family member 2)
- CSNK1G2 (casein kinase 1 gamma 2)
- CSNK1G3 (casein kinase 1 gamma 3)
- DERPC (DERPC proline and glycine rich nuclear protein)
- DES (desmin)
- DESI2 (desumoylating isopeptidase 2)
- DRC4 (dynein regulatory complex subunit 4)
- F8A1 (coagulation factor VIII associated 1)
- FAM120C (family with sequence similarity 120 member C)
- FAN1 (FANCD2 and FANCI associated nuclease 1)
- FBRSL1 (fibrosin like 1)
- FBXL8 (F-box and leucine rich repeat protein 8)
- FDFT1 (farnesyl-diphosphate farnesyltransferase 1)
- FXN (frataxin)
- GAS2L1 (growth arrest specific 2 like 1)
- GCH1 (GTP cyclohydrolase 1)
- GINS4 (GINS complex subunit 4)
- GNAZ (G protein subunit alpha z)
- GREB1L (GREB1 like retinoic acid receptor coactivator)
- HERPUD1 (homocysteine inducible ER protein with ubiquitin like domain 1)
- HGH1 (HGH1 cochaperone)
- HMGCS1 (3-hydroxy-3-methylglutaryl-CoA synthase 1)
- HSBP1 (heat shock factor binding protein 1)
- HYLS1 (HYLS1 centriolar and ciliogenesis associated)
- ITGB3BP (integrin subunit beta 3 binding protein)
- JMJD4 (jumonji domain containing 4)
- JUN (Jun proto-oncogene, AP-1 transcription factor subunit)
- KCTD1 (potassium channel tetramerization domain containing 1)
- KDM4D (lysine demethylase 4D)
- KDM6B (lysine demethylase 6B)
- KLHL18 (kelch like family member 18)
- KLHL27 (kelch like family member 27)
- KMT2C (lysine methyltransferase 2C)
- KNSTRN (kinetochore localized astrin (SPAG5) binding protein)
- KPNA5 (karyopherin subunit alpha 5)
- KPTN (kaptin, actin binding protein)
- LNX2 (ligand of numb-protein X 2)
- LRCH4 (leucine rich repeats and calponin homology domain containing 4)
- MAGEA2 (MAGE family member A2)
- MAGEA6 (MAGE family member A6)
- MEST (mesoderm specific transcript)
- METTL25 (methyltransferase like 25)
- MFAP3 (microfibril associated protein 3)
- MKX (mohawk homeobox)
- MRFAP1 (Morf4 family associated protein 1)
- NCKAP1L (NCK associated protein 1 like)
- NDE1 (nudE neurodevelopment protein 1)
- NDUFB8 (NADH:ubiquinone oxidoreductase subunit B8)
- NR1D1 (nuclear receptor subfamily 1 group D member 1)
- NR4A1 (nuclear receptor subfamily 4 group A member 1)
- OGFRL1 (opioid growth factor receptor like 1)
- OTUD5 (OTU deubiquitinase 5)
- PARPBP (PARP1 binding protein)
- PES1 (pescadillo ribosomal biogenesis factor 1)
- PEX5 (peroxisomal biogenesis factor 5)
- PICK1 (protein interacting with PRKCA 1)
- PMFBP1 (polyamine modulated factor 1 binding protein 1)
- POLR3K (RNA polymerase III subunit K)
- POMT2 (protein O-mannosyltransferase 2)
- PPHLN1 (periphilin 1)
- PPP1R11 (protein phosphatase 1 regulatory inhibitor subunit 11)
- PPP1R15B (protein phosphatase 1 regulatory subunit 15B)
- PPP2R3A (protein phosphatase 2 regulatory subunit B''alpha)
- PRDM4 (PR/SET domain 4)
- PRELID1 (PRELI domain containing 1)
- PRICKLE3 (prickle planar cell polarity protein 3)
- PRKX (protein kinase cAMP-dependent X-linked catalytic subunit)
- PRMT6 (protein arginine methyltransferase 6)
- PRR36 (proline rich 36)
- PTMS (parathymosin)
- RBMS1 (RNA binding motif single stranded interacting protein 1)
- REV1 (REV1 DNA directed polymerase)
- RND3 (Rho family GTPase 3)
- RNF138 (ring finger protein 138)
- RPP21 (ribonuclease P subunit p21)
- RSPRY1 (ring finger and SPRY domain containing 1)
- SEZ6L2 (seizure related 6 homolog like 2)
- SHFL (shiftless antiviral inhibitor of ribosomal frameshifting)
- SLC16A7 (solute carrier family 16 member 7)
- SLC35F3 (solute carrier family 35 member F3)
- SLC39A7 (solute carrier family 39 member 7)
- SMO (smoothened, frizzled class receptor)
- SOX12 (SRY-box transcription factor 12)
- SP140L (SP140 like nuclear body protein)
- SPRTN (SprT-like N-terminal domain)
- SQLE (squalene epoxidase)
- SREBF2 (sterol regulatory element binding transcription factor 2)
- SRPX (sushi repeat containing protein X-linked)
- STARD9 (StAR related lipid transfer domain containing 9)
- STOML1 (stomatin like 1)
- SYN2 (synapsin II)
- TBC1D14 (TBC1 domain family member 14)
- TCF19 (transcription factor 19)
- TFDP2 (transcription factor Dp-2)
- TMEM102 (transmembrane protein 102)
- TNFRSF10A (TNF receptor superfamily member 10a)
- TTC27 (tetratricopeptide repeat domain 27)
- TTC31 (tetratricopeptide repeat domain 31)
- TTC7A (tetratricopeptide repeat domain 7A)
- UBE2L6 (ubiquitin conjugating enzyme E2 L6)
- UBE3D (ubiquitin protein ligase E3D)
- UBN1 (ubinuclein 1)
- UBQLN4 (ubiquilin 4)
- UPRT (uracil phosphoribosyltransferase homolog)
- UROC1 (urocanate hydratase 1)
- UROS (uroporphyrinogen III synthase)
- VMA21 (vacuolar ATPase assembly factor VMA21)
- VWA1 (von Willebrand factor A domain containing 1)
- VWDE (von Willebrand factor D and EGF domains)
- WNT10B (Wnt family member 10B)
- ZBTB24 (zinc finger and BTB domain containing 24)
- ZDHHC21 (zDHHC palmitoyltransferase 21)
- ZDHHC8 (zDHHC palmitoyltransferase 8)
- ZNF142 (zinc finger protein 142)
- ZNF195 (zinc finger protein 195)
- ZNF367 (zinc finger protein 367)
- ZNF587B (zinc finger protein 587B)
- ZNF627 (zinc finger protein 627)

Down-regulated or lower (144):
- NKAP (NFKB activating protein)
- FAR1 (fatty acyl-CoA reductase 1)
- TTN (titin)
- RFTN1 (raftlin, lipid raft linker 1)
- PHF12 (PHD finger protein 12)
- MAPKAP1 (MAPK associated protein 1)
- ARSB (arylsulfatase B)
- ZXDC (ZXD family zinc finger C)
- HSPA2 (heat shock protein family A (Hsp70) member 2)
- ZNF76 (zinc finger protein 76)
- PSEN2 (presenilin 2)
- ARL6IP4 (ARF like GTPase 6 interacting protein 4)
- ABHD5 (abhydrolase domain containing 5, lysophosphatidic acid acyltransferase)
- ANKRD27 (ankyrin repeat domain 27)
- BLOC1S1 (biogenesis of lysosomal organelles complex 1 subunit 1)
- PIEZO1 (piezo type mechanosensitive ion channel component 1 (Er blood group))
- IFIT3 (interferon induced protein with tetratricopeptide repeats 3)
- S100PBP (S100P binding protein)
- PLCD1 (phospholipase C delta 1)
- LSM11 (LSM11, U7 small nuclear RNA associated)
- INHBA (inhibin subunit beta A)
- SMAD1 (SMAD family member 1)
- TMEM168 (transmembrane protein 168)
- ADGRV1 (adhesion G protein-coupled receptor V1)
- ASB8 (ankyrin repeat and SOCS box containing 8)
- SBSN (suprabasin)
- SVIP (small VCP interacting protein)
- ALG12 (ALG12 alpha-1,6-mannosyltransferase)
- TEP1 (telomerase associated protein 1)
- MIEF2 (mitochondrial elongation factor 2)
- MIGA2 (mitoguardin 2)
- PEX2 (peroxisomal biogenesis factor 2)
- RASSF5 (Ras association domain family member 5)
- MGAT4B (alpha-1,3-mannosyl-glycoprotein 4-beta-N-acetylglucosaminyltransferase B)
- PPP1R15A (protein phosphatase 1 regulatory subunit 15A)
- NCOA6 (nuclear receptor coactivator 6)
- SLC25A26 (solute carrier family 25 member 26)
- GLT8D2 (glycosyltransferase 8 domain containing 2)
- PSMB9 (proteasome 20S subunit beta 9)
- TMC4 (transmembrane channel like 4)
- RTN2 (reticulon 2)
- IFIH1 (interferon induced with helicase C domain 1)
- TLL2 (tolloid like 2)
- AKAP10 (A-kinase anchoring protein 10)
- SRRM1 (serine and arginine repetitive matrix 1)
- NAPEPLD (N-acyl phosphatidylethanolamine phospholipase D)
- ZMAT2 (zinc finger matrin-type 2)
- CLDN3 (claudin 3)
- TMEM263 (transmembrane protein 263)
- TNK2 (tyrosine kinase non receptor 2)
- COL14A1 (collagen type XIV alpha 1 chain)
- FYRD1 (FYRN and FYRC domains INO80 complex interactor 1)
- BFAR (bifunctional apoptosis regulator)
- REV3L (REV3 like, DNA directed polymerase zeta catalytic subunit)
- FAM219B (family with sequence similarity 219 member B)
- KIAA0232 (KIAA0232)
- ZDHHC12 (zDHHC palmitoyltransferase 12)
- ZNF189 (zinc finger protein 189)
- TRIML2 (tripartite motif family like 2)
- ZC3H6 (zinc finger CCCH-type containing 6)
- DMTF1 (cyclin D binding myb like transcription factor 1)
- HECA (HECA ribonucleoprotein granule regulator)
- KDM5B (lysine demethylase 5B)
- SULT1C2 (sulfotransferase family 1C member 2)
- EPB41L5 (erythrocyte membrane protein band 4.1 like 5)
- ZC3H14 (zinc finger CCCH-type containing 14)
- RPAIN (RPA interacting protein)
- MSRB2 (methionine sulfoxide reductase B2)
- PECR (peroxisomal trans-2-enoyl-CoA reductase)
- PRG4 (proteoglycan 4)
- SGSM1 (small G protein signaling modulator 1)
- ZFYVE28 (zinc finger FYVE-type containing 28)
- UNC13A (unc-13 homolog A)
- TGFBR3 (transforming growth factor beta receptor 3)
- RAD51D (RAD51 paralog D)
- CORO2B (coronin 2B)
- UQCRQ (ubiquinol-cytochrome c reductase complex III subunit VII)
- SPSB3 (splA/ryanodine receptor domain and SOCS box containing 3)
- OSBPL2 (oxysterol binding protein like 2)
- GMCL1 (germ cell-less 1, spermatogenesis associated)
- ZNF335 (zinc finger protein 335)
- IFI30 (IFI30 lysosomal thiol reductase)
- COL2A1 (collagen type II alpha 1 chain)
- CRYL1 (crystallin lambda 1)
- NDRG1 (N-myc downstream regulated 1)
- GNPTG (N-acetylglucosamine-1-phosphate transferase subunit gamma)
- SETD9 (SET domain containing 9)
- COL17A1 (collagen type XVII alpha 1 chain)
- HRH1 (histamine receptor H1)
- ZKSCAN3 (zinc finger with KRAB and SCAN domains 3)
- DUSP6 (dual specificity phosphatase 6)
- FCHSD2 (FCH and double SH3 domains 2)
- DST (dystonin)
- TMEM120B (transmembrane protein 120B)
- PPTC7 (protein phosphatase targeting COQ7)
- FTH1 (ferritin heavy chain 1)
- UXS1 (UDP-glucuronate decarboxylase 1)
- LCP1 (lymphocyte cytosolic protein 1)
- SMPD2 (sphingomyelin phosphodiesterase 2)
- H1-4 (H1.4 linker histone, cluster member)
- CCDC102A (coiled-coil domain containing 102A)
- TMOD2 (tropomodulin 2)
- NUCKS1 (nuclear casein kinase and cyclin dependent kinase substrate 1)
- SYT7 (synaptotagmin 7)
- HID1 (HID1 domain containing)
- FAS (Fas cell surface death receptor)
- KDM4B (lysine demethylase 4B)
- WIPI1 (WD repeat domain, phosphoinositide interacting 1)
- HMGN4 (high mobility group nucleosomal binding domain 4)
- GMDS (GDP-mannose 4,6-dehydratase)
- CYBA (cytochrome b-245 alpha chain)
- OPA3 (outer mitochondrial membrane lipid metabolism regulator OPA3)
- WDR37 (WD repeat domain 37)
- BLZF1 (basic leucine zipper nuclear factor 1)
- EXT1 (exostosin glycosyltransferase 1)
- PDIA4 (protein disulfide isomerase family A member 4)
- SERPINB5 (serpin family B member 5)
- PLAU (plasminogen activator, urokinase)
- FBXO17 (F-box protein 17)
- PLIN2 (perilipin 2)
- ANKEF1 (ankyrin repeat and EF-hand domain containing 1)
- H1-0 (H1.0 linker histone)
- TCEANC2 (transcription elongation factor A N-terminal and central domain containing 2)
- DOCK11 (dedicator of cytokinesis 11)
- HRAS (HRas proto-oncogene, GTPase)
- SLFN5 (schlafen family member 5)
- ADCY6 (adenylate cyclase 6)
- TPBG (trophoblast glycoprotein)
- STXBP6 (syntaxin binding protein 6)
- CYP1A1 (cytochrome P450 family 1 subfamily A member 1)
- TST (thiosulfate sulfurtransferase)
- RFXAP (regulatory factor X associated protein)
- RBMS2 (RNA binding motif single stranded interacting protein 2)
- KLHL9 (kelch like family member 9)
- TRO (trophinin)
- DHRS2 (dehydrogenase/reductase 2)
- MAGEF1 (MAGE family member F1)
- FEZ2 (fasciculation and elongation protein zeta 2)
- PTRHD1 (peptidyl-tRNA hydrolase domain containing 1)
- LAMC2 (laminin subunit gamma 2)
- ADAM22 (ADAM metallopeptidase domain 22)
- ACSM3 (acyl-CoA synthetase medium chain family member 3)
- MARCKS (myristoylated alanine rich protein kinase C substrate)
- SEPTIN6 (septin 6)
